Gene set: BE-45-UU35_0.01uM
Species: Homo sapiens
Database: Harmonizome dataset NIBR DRUG-seq U2OS MoA Box Gene Expression Profiles
Description: Dose=0.01uM, N-(2-aminoethyl)isoquinoline-5-sulfonamide, Inhibitors of Signal Transduction Pathways;cAMP-Dependent Protein Kinase (PKA) Inhibitors targeting PRKACA (Novartis, 3544)
Link: https://pubchem.ncbi.nlm.nih.gov/compound/3544
Set type: drug perturbation
Association: gene-drug perturbation associations by differential expression of gene following drug perturbation
Measurement: gene expression by RNA-seq

Increased expression (8):
- TRAF3IP3 (TRAF3 interacting protein 3)
- MYL6 (myosin light chain 6)
- RPLP2 (ribosomal protein lateral stalk subunit P2)
- EEF1D (eukaryotic translation elongation factor 1 delta)
- RPL35A (ribosomal protein L35a)
- COX6B1 (cytochrome c oxidase subunit 6B1)
- ACRV1 (acrosomal vesicle protein 1)
- SSR2 (signal sequence receptor subunit 2)

Decreased expression (1):
RXYLT1
